Gene list: LJP006 HEPG2 24H-NVP-TAE684-0.37
Species: Homo sapiens
Database: Enrichr library LINCS L1000 Chem Pert
Set type: genes differentially expressed after treatment with a drug or compound
Resource: https://clue.io/

Up-regulated or higher (29):
ACTN1 ADH1B ANXA1 BASP1 C1orf115 CCK COCH CP CYTH1 ERBB3 F2RL1 FGA FGG GREM1 H2AC6 HGD LRP10 LXN MARCKS MYH10 NELL2 PLPP3 RAB11FIP2 SERPINF1 SRC
TESC TMC5 VAT1 VCL

Down-regulated or lower (28):
ABCC5, AGPAT5, CCNA2, CDC6, CDK1, CHI3L1, CLU, FASN, GINS2, HMGB1, ID1, ID3, LAMA3, LPL, LYPD1, MAP7, MLLT11, NAT1, NEBL, PENK, PHLDA2, POSTN, RRM2, RUBCNL, SERPINE1,
TGFBI, TIAM1, WNT5A
